Set: GSE62843,GSE64371 4 V 5 FURAN MOUSE
Species: Mus musculus
Database: Enrichr library RummaGEO DrugPerturbations 2025
Study: GSE62843, GSE64371
Set type: genes differentially expressed after treatment with a drug or compound
Resource: https://rummageo.com/

Up-regulated or higher (186):
Prkaa2, Pax5, Nid1, Efna2, Dhcr24, Dhrs9, Srxn1, Acsl4, Gldc, Plk1, Fth1, Trdmt1, Gpr162, Notch2, Hnf4a, Abcc2, Bmp3, Ptges3, Ephx1, Arhgef12, Cdkn1a, Apoc2, Arhgef39, Zmat3, Hck,
P4hb, Prox2, Cfap69, Bhmt, Samd4, Themis, Stc2, Sebox, Insig1, Dusp6, Hsp90aa1, Hectd1, Dnai3, Cd40, Prc1, Pum2, Tnfrsf12a, Rnf19a, Nufip2, Nr4a2, Slamf8, Osgin1, Pak1ip1, Net1, Tubb4b,
Il2ra, Fbxo44, Eda2r, Rcan1, Lrrc59, Arc, Rps27l, Pah, Plppr3, Alb, Pcdhgc3, Jazf1, Sorbs2, Sec31a, Avil, Rc3h1, Ly6d, Fam167a, Apex1, Kpna4, Dnaja1, Rin1, Jun, Clcn6, Aen,
Mdk, Bspry, Mex3d, Phf3, Vcan, Usp7, Gspt1, Gdf9, Mroh7, Mgst1, Eif4g1, Tubb2a, Atf3, Ptma, Mmp24, Mafk, Lax1, Egr1, Ca2, Acbd5, Rora, Mrpl38, Tuba1c, Cog6, Kbtbd8,
Atp13a3, Afp, Cald1, Arpc5l, Smim24, Selenop, Mia, Chd1, Ube2v1, Brca1, F2rl2, Hook1, Ywhaz, Necap1, Pafah1b2, Palld, Gclc, Mdm2, Ssr1, Mmp13, Rtbdn, Desi2, Ppip5k2, CYP2F1, Mcoln2,
Cbr3, Mtfr2, Ly6g6c, Pabpc1, Vmp1, Otub2, H3-3B, Wfikkn1, Zfp428, Fgf2, Rrbp1, Ncoa4, Cd83, Apob, Prox1, Cebpd, Gm527, Rad54b, Trp53inp1, Glud1, Iqcg, Ugdh, Or6k2, Hspa1l, Txnrd1,
Sarm1, Slc35d1, Rad23b, Nptx1, Far2, Ncaph, H1f2, Lat2, Selenoi, Bmal1, Ubr3, Kmt2e, Vapa, Rida, Nek6, Pard3, Spaar, Hmox1, Serp1, Atf4, Spata6, Ccng1, Gal3st1, Eif5, Lhcgr,
Nkx1-2, Tekt2, Id2, Kdm2a, Ncoa2, Peg10, Tsku, Lrrc58, Sec23b, Pgrmc1, Phlda3

Down-regulated or lower (131):
Abcc6 Acaa1a Adrb3 Agxt Agxt2 Ahcy Amotl1 Apoa1 Apoa5 Apoe Apoh Asgr2 Aspg Ass1 Atp2b4 Atp5pd B2m C8g Ca5b Cant1 Ccs Cdo1 Cenpc1 Clcn7 Cmtm8
Cyp27a1 Cyp2e1 Cyp46a1 Ddt Ddx17 Dgat2 Dhdh Dixdc1 Dkk2 Dlec1 Dlgap1 Ebp Ech1 Echdc2 Eef1d Elovl3 Epha5 Ephx2 Etnk2 F10 Faah Fah Fam124a Fbp1 Fbxo31
Fcgrt Fetub Fgf15 Fgf9 Fn3k Fxyd1 Ghdc Gls2 Glul Gpat4 Grhpr Gxylt2 Haao Habp2 Hdac3 Hgd Hmgcs2 Hnrnpr Hpd Iah1 Igfbp4 Ikbkb Inca1 Inpp1 Itih1
Itih4 Klkb1 Lipc Lrrc7 Lrrc75b Gckr Mylk Ndrg2 Neurl1a Nin Notum Nr1i3 Oaf Orm1 P2rx4 pc Pcsk4 Pcyt2 Pet100 Phyhd1 Pigr Plekhb1 Pon1 Ppp1r7 Prodh2
Rsrp1 Selenow Sema4g Serpinc1 Serpinf1 Serpinf2 Serping1 Sirt3 Slc12a7 Slc12a9 Slc17a8 Slc1a3 Slc22a3 Slc29a1 Slc38a3 Slc38a4 Spats1 Stab2 Tex264 Tfb1m Timm10b Tmem254 Trank1 Trh Ttr
Upp2 Usp4 Vtn Xpo4 Xylb Ypel3
